# CPC004 HA1E 24H-betamethasone acetate-10.0

Organism: Homo sapiens
Source: Enrichr library LINCS L1000 Chem Pert
Set type: genes differentially expressed after treatment with a drug or compound
Resource: https://clue.io/

Up-regulated or higher (37):
- LGI1 (leucine rich glioma inactivated 1)
- ATP2B1 (ATPase plasma membrane Ca2+ transporting 1)
- FBXO21 (F-box protein 21)
- CDH3 (cadherin 3)
- DPY19L2P2 (DPY19L2 pseudogene 2)
- NR0B2 (nuclear receptor subfamily 0 group B member 2)
- ARID5B (AT-rich interaction domain 5B)
- NOP14-AS1 (NOP14 antisense RNA 1)
- EPS8L1 (EPS8 signaling adaptor L1)
- ADCY2 (adenylate cyclase 2)
- NPHP4 (nephrocystin 4)
- AURKA (aurora kinase A)
- LEPR (leptin receptor)
- DHRS2 (dehydrogenase/reductase 2)
- TBC1D1 (TBC1 domain family member 1)
- ADRA2A (adrenoceptor alpha 2A)
- PSMC6 (proteasome 26S subunit, ATPase 6)
- CALCB (calcitonin related polypeptide beta)
- NR0B1 (nuclear receptor subfamily 0 group B member 1)
- BTBD2 (BTB domain containing 2)
- EGOT (eosinophil granule ontogeny transcript)
- PPP2R5D (protein phosphatase 2 regulatory subunit B'delta)
- AGL (amylo-alpha-1,6-glucosidase and 4-alpha-glucanotransferase)
- SLC5A6 (solute carrier family 5 member 6)
- APC2 (APC regulator of Wnt signaling pathway 2)
- DOCK2 (dedicator of cytokinesis 2)
- KDM4C (lysine demethylase 4C)
- NT5DC2 (5'-nucleotidase domain containing 2)
- TRIM13 (tripartite motif containing 13)
- ARFIP1 (ARF interacting protein 1)
- CRLF3 (cytokine receptor like factor 3)
- FOXI1 (forkhead box I1)
- ATXN1 (ataxin 1)
- CACTIN (cactin, spliceosome C complex subunit)
- EPS8L2 (EPS8 signaling adaptor L2)
- IL16 (interleukin 16)
- PSMD4 (proteasome 26S subunit ubiquitin receptor, non-ATPase 4)

Down-regulated or lower (59):
- MAN2B1 (mannosidase alpha class 2B member 1)
- ALDH9A1 (aldehyde dehydrogenase 9 family member A1)
- RPL18 (ribosomal protein L18)
- PRNP (prion protein (Kanno blood group))
- RECK (reversion inducing cysteine rich protein with kazal motifs)
- CBLB (Cbl proto-oncogene B)
- MAPKAPK2 (MAPK activated protein kinase 2)
- MEAK7 (MTOR associated protein MEAK7)
- NFATC3 (nuclear factor of activated T cells 3)
- CDX1 (caudal type homeobox 1)
- COPS8 (COP9 signalosome subunit 8)
- NTS (neurotensin)
- PTBP2 (polypyrimidine tract binding protein 2)
- APBB2 (amyloid beta precursor protein binding family B member 2)
- ZNF512B (zinc finger protein 512B)
- AKT1 (AKT serine/threonine kinase 1)
- TCF3 (transcription factor 3)
- SIKE1 (suppressor of IKBKE 1)
- GRWD1 (glutamate rich WD repeat containing 1)
- DECR2 (2,4-dienoyl-CoA reductase 2)
- CCNC (cyclin C)
- BCL2 (BCL2 apoptosis regulator)
- TDRD3 (tudor domain containing 3)
- MCTP1 (multiple C2 and transmembrane domain containing 1)
- PDE4DIP (phosphodiesterase 4D interacting protein)
- FOXD2 (forkhead box D2)
- NR3C1 (nuclear receptor subfamily 3 group C member 1)
- RAB11B (RAB11B, member RAS oncogene family)
- ACO2 (aconitase 2)
- CDH6 (cadherin 6)
- CHML (CHM like Rab escort protein)
- ALDOA (aldolase, fructose-bisphosphate A)
- L1CAM (L1 cell adhesion molecule)
- CDKN2D (cyclin dependent kinase inhibitor 2D)
- TPI1 (triosephosphate isomerase 1)
- GUF1 (GTP binding elongation factor GUF1)
- ATXN7L1 (ataxin 7 like 1)
- DICER1 (dicer 1, ribonuclease III)
- ACKR4 (atypical chemokine receptor 4)
- ARHGAP35 (Rho GTPase activating protein 35)
- CR2 (complement C3d receptor 2)
- ATF4 (activating transcription factor 4)
- NCKAP1 (NCK associated protein 1)
- LYST (lysosomal trafficking regulator)
- STAMBP (STAM binding protein)
- CD27 (CD27 molecule)
- DMD (dystrophin)
- CDK10 (cyclin dependent kinase 10)
- PKLR (pyruvate kinase L/R)
- L1TD1 (LINE1 type transposase domain containing 1)
- PLXNA1 (plexin A1)
- ADAM28 (ADAM metallopeptidase domain 28)
- CLEC1B (C-type lectin domain family 1 member B)
- CHRD (chordin)
- SOX11 (SRY-box transcription factor 11)
- ACOX1 (acyl-CoA oxidase 1)
- GP9 (glycoprotein IX platelet)
- ABHD6 (abhydrolase domain containing 6, acylglycerol lipase)
- NUS1P3 (NUS1 pseudogene 3)
